Organism: Homo sapiens
Source: Enrichr library LINCS L1000 Chem Pert
Set type: genes differentially expressed after treatment with a drug or compound
Resource: https://clue.io/

Up-regulated or higher (25):
DCAF11, HBS1L, CASP1, CEP85, ABCC3, IGHM, ARID1A, ASAP3, DKC1, AOX1, CACYBP, AKR1C1, DAG1, BICD2, AGRN, PTK2B, HSPH1, DYNC2LI1, CAD, APLNR, NRSN2, HMOX1, BMP7, BDH2, CYP2E1

Down-regulated or lower (29):
- PLEKHH3 (pleckstrin homology, MyTH4 and FERM domain containing H3)
- PRR5 (proline rich 5)
- TAFAZZIN (tafazzin, phospholipid-lysophospholipid transacylase)
- AFM (afamin)
- ACKR1 (atypical chemokine receptor 1 (Duffy blood group))
- AKT1 (AKT serine/threonine kinase 1)
- AFF1 (ALF transcription elongation factor 1)
- DEFB1 (defensin beta 1)
- ARAP2 (ArfGAP with RhoGAP domain, ankyrin repeat and PH domain 2)
- KIAA0485
- CHD3 (chromodomain helicase DNA binding protein 3)
- CACNA1I (calcium voltage-gated channel subunit alpha1 I)
- HAVCR1 (hepatitis A virus cellular receptor 1)
- APPBP2 (amyloid beta precursor protein binding protein 2)
- CDKN2D (cyclin dependent kinase inhibitor 2D)
- TALDO1 (transaldolase 1)
- FGA (fibrinogen alpha chain)
- DICER1 (dicer 1, ribonuclease III)
- DSP (desmoplakin)
- TANC2 (tetratricopeptide repeat, ankyrin repeat and coiled-coil containing 2)
- ASAH1 (N-acylsphingosine amidohydrolase 1)
- AMDHD2 (amidohydrolase domain containing 2)
- ATP5MJ (ATP synthase membrane subunit j)
- SGF29 (SAGA complex associated factor 29)
- ARHGEF6 (Rac/Cdc42 guanine nucleotide exchange factor 6)
- AAGAB (alpha and gamma adaptin binding protein)
- APOA1 (apolipoprotein A1)
- ELK4 (ETS transcription factor ELK4)
- ST7 (suppression of tumorigenicity 7)

Gene set: CPC008 A375 6H-kuc104256 kuc104256n-10.0
